Organism: Rattus norvegicus
Source: Enrichr library DrugMatrix
Set type: genes differentially expressed in rat or human cells and tissues after a compound
Resource: https://ntp.niehs.nih.gov/drugmatrix/

Up-regulated or higher (322):
Acp5, Adora3, Adss2, Akr1a1, Alad, Alox15, Alox5ap, Amfr, Anapc11, Anapc15, Anp32e, Apeh, Apoa1, Arf4, Arhgdib, Arpc1a, Asic3, Asns, Atp1b3, Atp5f1d, Atp5mc2, Atp5pb, Atp5po, Atp6v1c1, Banf1,
Bcas2, Bnip3l, Bola3, Bpgm, Brd2, Bri3, Btf3, Btg2, Bud31, Bzw1, C19h19orf53, C1h11orf98, C1qa, C1qb, C1qc, Ca3, Capn15, Carhsp1, Cbx5, Ccl6, Cd53, Cdc42, Cdr2, Cggbp1, Churc1,
Ciao2a, Cisd1, Clk2, Cndp1, Cnn2, Cnot8, Coa5, Col10a1, Col1a1, Col4a1, Col9a2, Copb2, Cops6, Cops9, Copz1, Cotl1, Cox18, Cox7a2l, Creg1, Csde1, Cstb, Ctbp1, Cxcl12, Cyb5a, Cybc1,
Cycs, Dazap1, Dctpp1, Ddx27, Ddx6, Degs1, Dhrs1, Dhrs11, Dmac1, Dnpep, Dpp7, Dusp2, Dynll1, Eef1e1, Eif2ak1, Eif2s2, Eif3g, Eif3h, Esam, Exosc2, Fam89b, Farsb, Fbl, Fcf1, Fcna,
Fcnb, Fech, Fen1, Fermt3, Fth1, Gadd45a, Gadd45gip1, Gapvd1, Gar1, Gata1, Gda, Gemin6, Gpnmb, Gpx3, Gspt1, Gsta2, Guk1, Gypc, Hacd2, Hbs1l, Hcfc1r1, Hdgfl2, Hemgn, Higd2a, Hikeshi,
Hipk1, Hmox1, Hnrnpf, Hp, Hspa8, Hspe1, Ibsp, Id3, Ifit1, Ikzf5, Inpp5f, Ipo7, Irf7, Irf9, Isy1, Itgb2, Kansl3, Kcna2, Kgd4, Pnp, Lage3, Lamtor2, Larp4b, Larp7, Lgals3bp,
LOC100910973, LOC120102456, Lsp1, Lyl1, Maf1, Manbal, Map3k12, Mat2b, Mbd3, Mdc1, Mgat3, Mgst1, Micos10, Minpp1, Mob1a, Mob2, Morc3, Mpc1, Mpp1, Mrfap1, Mrpl10, Mrpl16, Mrpl18, Mrpl45, Mrps12,
Mrps14, Mrps16, Mrps24, Mrps35, Msrb1, Mtch2, Mylk2, Nap1l4, Ndufaf8, Ndufb11, Ndufb8, Ndufs7, Nedd4, Nlgn2, Nme1, Npc2, Npm1, Nsun2, Nudt21, Nup88, Papss1, Pcna, Pcolce, Pdcd6ip, Pfdn1,
Pfdn5, Pgk1, Phospho1, Plac8, Pnpla2, Pnrc2, Pole4, Polr1h, Polr2c, Polr2i, Ppa1, Ppm1a, Ppp1ca, Ppp1r9b, Prdx1, Prdx2, Prf1, Prg2, Psma1, Psma5, Psmb10, Psmb7, Psmc1, Psmd13, Psmd3,
Psmg1, Ptpa, Puf60, Pycard, Rab11b, Rab5if, Rad23b, Raly, Rapsn, Rbm3, Rfwd3, RGD1561181, RGD1563521, Rgr, Rheb, Rhoa, Rhoc, Rhog, Rmnd5a, Rnf10, Rnf114, Rnf5, Rnps1, Rpl10a, Rpl12,
Rpl21, Rpl29, Rpl39, Rpl6, Rpp30, Rps17, Rps19, Rps20, Rraga, Rrm1, Rrp7a, Rsad2, RT1-Da, Scoc, Sdhb, Selenop, Septin1, Serp1, Sft2d1, Slc66a2, Slpi, Smad5, Smc3, Smco4, Smim14,
Snrpa, Snrpel1, Snx3, Sp110, Sparc, Spc24, Spp1, Srm, Ssna1, Ssrp1, Stmp1, Sumo3, Taldo1, Tbca, Tcf19, Timm17b, Tmcc2, Tmem14c, Tmem256, Tomm22, Trak2, Tram1, Trappc1, Trim28, Trir,
Ttc9c, Tubb4b, Tubb5, Txn1, Txnip, Ube2f, Ube2l3, Ube2l6, Ube2v2, Ube2z, Ubqln1, Ubqln4, Ucp2, Uqcrc2, Urah, Usp5, Usp7, Vdr, Vps29, Zfx, Zfyve21, Zmat2

Down-regulated or lower (278):
Rab27a Wdr13 Rnpep Fbxw5 Hnrnpa1 Emc10 Jchain Nedd4l Ankrd13c S100a9 F5 S100a4 Rps8 Fgf9 Eif5 Lcn2 Ube2j2 Lcp1 Srrm2 Stt3b Baz1a Os9 Prph Cd74 Prps1
Tyrobp Med24 Ap2m1 Cops4 Serbp1 Ss18 Arhgef12 Myo9b Rab24 Dusp7 Ogt Rps6 Igfbp5 Npy Use1 Uhrf2 Tmed9 Hspa5 Serf2 Cd44 Bst1 Strip1 Stmn1 Scarb1 Arhgap45
Rbm10 Pdlim1 Gdi2 H2az2 Atp5mc1 Ciapin1 Srsf5 Haus4 Kat2b Eef2 Cxxc5 Irak1 Dstn Aif1 Itgb1 Eif4e B3GNT1 Rab8b Nfe2 Zup1 Rac1 Chst12 Cbln2 Spcs3 Tm9sf1
Msl1 Hnrnpm Son Ahcy Rps15 Col2a1 Zfp36l2 Smap2 Cdk11bl1 Tpm4 Ece1 Arl6ip5 Tagln2 Wipf1 LOC685548 Dnajc9 Clk3 Arhgap21 Pacc1 Fam120a Selenof Cenpt Hmgb2 Top1 Rbis
Dut Afg3l2 Atp6ap2 Acd Usp33 Glcci1 Ncapd2 Pttg1ip Spop Cdkn2c Rnaset2 Thada Sod2 Tuba1b Srgn Tacc3 Ldhal1 Snrpb Pth2r Sptbn1 Kcnn4 Fbxo7 Wdr1 Cnot10 Hp1bp3
Ceacam1 Tmem183a Acyp1 Sh3bgrl3 Abcb6 Pdia3 LOC366772 Git2 Diaph1 Ypel3 Macroh2a1 Dnmt1 Hnrnpu Usp32 Anxa1 Arhgef18 Resf1 Stk10 Arrb2 Akap12 Zfp260 Nup107 Calm3 Tmed2 Nkg7
Cdc50a Dhx38 Ube2b Fhl1 Rbm8a Stk38 Flna Ca2 Pck2 Gusb Nup210 Kdelr2 Inhbe Akt1 Vwf Vdac2 Trim27 Hmga2 Clk4 Gripap1 Clta Cnot9 Khk Cdipt Arl5c
Cfl1 Tollip Syvn1 Eif5b-ps1 Tfam Uqcrh Eif4a1 Hnrnpk Slc7a9 Mrps5 Tbce Rfc3 Arf5 Glul Sdcbp Actl6a Rab6a Swi5 Arap1 Lcp2 Ghdc Rnasel Slc30a9 Ptpn11 Arhgef3
Rbm39 Akap17a Cox5a Uba2 Psma2 Hmgb1 Uso1 Tfrc Mki67 Ankrd10 Ptpn6 Bnip2 Ybx3 Tsc22d4 Cr1l H2ax Mknk1 Gmfg Gle1 Lig4 Rere Ewsr1 Cic Tardbp Rpsa
Cd37 Myh9 Fgl2 Kel Msl2 Ccz1 Tln1 Cnppd1 Derl1 Ggh Tpt1 Hmbs Acta2 Fcmr Tmpo Zfp638 Canx Psmb4 Nek9 Popdc2 Mxd4 Tgoln2 Ap1s2 Zdhhc16 Psmc2
Mier1 Pan3 C17h6orf62-ps1 Usp14 Nme2 Zc3h15-ps3 Xpo7 Tacr1 Tmem50a Tmod1 Pts Zfand6 Sec11a Phf2 Rasa3 Abtb1 Calm2 Wbp2 Ddx39a Krcc1 Lyz2 Lgals3 Urod Sdf2l1 Pkn1
HIAT1 Ifngr1 Mmp14

Gene set: Chlorambucil-0.6 mg/kg in Corn Oil-Rat-Bone marrow-1d
